Gene set: Wt Srp72 Lt-Hscs Aged GSE132900 1
Species: Mus musculus
Database: Enrichr library RNAseq Automatic GEO Signatures Mouse
Study: GSE132900
Set type: genes differentially expressed between conditions of a GEO RNA-seq study

Up-regulated or higher (250):
1700088E04Rik, 4930431P19Rik, A130010J15Rik, Abcc5, Abhd11, Abitram, AC182748.2, Acap1, Accs, Ache, Ackr1, Alg3, Aoc2, Apba3, Atad3a, BC021767, BC068281, Bcl6b, Btbd8, Cadm3, Cap2, Ccdc106, Ccdc39, Ccdc51, Ccdc82,
Ccdc92, Cd1d2, Cd300ld, Cd55, Cdh2, Cdk5rap3, Cdkl2, Ceacam2, Cenpl, Cenpm, Cfap54, Cfb, Cgrrf1, Chrdl1, Cntd1, Coa8, Col4a6, Col6a2, CR974586.5, Cxcl12, D930020B18Rik, Daam2, Dazap1, Dclre1a, Ddx27,
Ddx31, Deaf1, Diablo, Dis3, Dlec1, Dnaaf10, Dqx1, Drc4, Dtnb, Dtx2, Echdc3, Ecsit, Eda2r, Efcab5, Efhc1, Elovl2, Emsy, Endod1, Epor, Fam13a, Fam149b, Fam89a, Fbxo6, Fbxw17, Fchsd1,
Flvcr2, Frmd5, Fsbp, Fuz, Gcc1, Gcdh, Gcsam, Gemin7, Glb1l2, Glrp1, Gm10705, Gm12944, Gm13167, Gm13408, Gm13608, Gm15613, Gm15725, Gm16353, Gm17546, Gm18959, Gm19684, Gm28308, Gm3373, Gm3695, Gm6055,
Gm6682, Gm7334, Gm7645, Gm8000, Gm8752, Gm9385, Gm9449, Gnrh1, Gper1, Gpm6b, Gpr137c, Gpr45, Grk1, Hddc2, Hirip3, Hps1, Hsd17b14, Hspb6, Igfbp5, Ighg2c, Ighv3-6, Ighv5-16, Igkv10-96, Igkv6-17, Igsf9,
Ikzf3, Il1b, Inha, Ints1, Ip6k2, Itgb6, Kcnc3, Kcnj13, Kdm8, Kif6, Kirrel1, Lclat1, Lig1, Lnx2, Loxl4, Lrrc56, Lyrm7, Mamstr, Map1a, Map3k13, Mcm8, Mettl4, Mfsd8, Mif-ps, Mkrn3,
Mrm1, Mrnip, Mrpl37, Mus81, Nkiras1, Noa1, Nop56, Nova2, Npff, Nphp3, Nudt7, Or1ab2, Orc1, Osgepl1, Pacsin1, Papln, Parvb, Pask, Pfkfb1, Phf11c, Phlpp2, Pi4k2a, Pin1, Plekhm1, Pnpla6,
Poln, Polr3g, Pomt1, Pot1b, Ppp1r16a, Primpol, Prss12, Prx, Rab13, Ramacl, Rbm10, Rftn2, RP23-325D10.3, RP23-430L2.2, RP23-457I3.2, Rpl23a-ps3, Rpl3-ps1, Rpl36a-ps2, Rps15a-ps5, Saxo6, Sbk1, Sh2d4a, Shank2, Shb, Slc19a3,
Slc5a2, Slc6a3, Slc6a4, Slc6a8, Slfn3, Smg5, Smim5, Smpdl3b, Spata24, Spata2l, Spint1, Sptbn2, Sspn, Star, Sympk, Synpo2, Syt9, Taf9, Taok2, Tcam1, Tmem17, Tmem175, Tmem255a, Tmppe, Tnk2,
Tnpo2, Trim5, Trpv3, Tssk4, Ttll3, Ttpal, Tvp23a, U2af1l4, Ube2d-ps, Ugt1a2, Usp49, Vamp2, Vash2, Washc3, Wdr53, Wnt2b, Xlr3b, Ydjc, Zfp598, Zfp750, Zfp9, Zfp955b, Zkscan5, Znhit2, Zscan30

Down-regulated or lower (250):
Uxs1, Nampt, Fndc5, Mtx2, Paip1, Gja1, Tlr4, Pik3cd, 6430550D23Rik, Bhlhe40, 1700123O20Rik, Pygo2, Fam204a, Notch4, Cwc25, Zfp968-ps, Pcdhgb7, Ctsl, Sdr42e1, Fbxo31, Ufm1, Trim35, Osgin1, Plekha2, Dusp23,
Msrb3, Zfp24, Mbtps1, Cacul1, Cryl1, Stox2, Sfr1, Prg4, Net1, Tfpt, Phyh, Ap4s1, Fkbp1b, Tcea1, Il4ra, Gm20431, Dlat, Fnta, Tmem37, Rps8-ps1, Hax1, Impa1, Tpt1, Dnttip2, Chrnb4,
Zfp273, Nxpe5, Cfap57, Sorcs2, Ctsc, Tnfrsf1b, Marcks, Rnf130, Ppp3ca, Sncaip, Snx18, Nat8f4, Gm9845, Abcd3, Zng1, Ak4, Armc8, Reck, Slx1b, Oat, Zfp160, Marcksl1, Pabpc1l, Rab26, Rpusd1,
Rab31, Mfsd6, Zbtb20, Ptrhd1, Gm21596, Col1a2, Pim1, Xbp1, Gpam, Cd38, Chm, Rsbn1, Insig1, Gramd1b, Spata13, Zfp563, Cetn3, Pde3b, Sptssa, Ids, Gimap9, Acsf3, Grip2, B3gnt9, Zhx2,
Vat1, Gpr82, Cd163, Trim30c, Sde2, Pex12, Sting1, Slc22a21, Parp4, Smad7, Slc39a13, Atp10a, Comt, Cnih4, Rgl1, Camkk1, Elof1, Mrps18b, Cdkn2aip, Ppm1f, Atg10, Anxa7, Hk2, Loxl1, Map4k4,
Gm9522, 2810021J22Rik, Ring1, Prpf6, Isoc2b, Rab18, Actr8, Ark2n, Esr1, Igflr1, Anxa6, Dnajc14, Cd63, Nthl1, Smim3, Zfp978, Fam32a, Pttg1, Slc46a1, Gpr183, 3110053B16Rik, Ndrg4, Rab40b, Socs1, Slc35g2,
Gm11225, Ldlrad4, Abhd17b, Tsnax, Clip1, BC022960, Amd2, Rnf13, Depdc5, Nod1, Mrpl46, Efnb2, RP23-296K6.1, Mtmr6, Gstm1, Zfp759, Eapp, Sc5d, Fzd7, Cpt2, Id1, Krcc1, Cebpz, Gm15515, Arl1,
Setbp1, Arhgap25, Spsb4, Zbtb33, Lamtor2, Cetn2, Cox4i2, Snrpe, Chmp2b, Stoml1, Tsc22d3, Ddx52, Abcc3, Kdm1b, P2rx7, Nt5dc1, Rab33b, Ggh, Tmem126b, Map4k5, Plscr1, Gtf2e1, Cyp4b1, Pld3, Sub1,
Gm16044, Ferry3, Septin1, Stard9, Gm2810, 2410004B18Rik, Gm5134, Ikzf5, Tvp23b, Ivd, Gdap1, Aph1c, Slamf8, Rhoq, Rbm19, Ppp1r3d, Spryd3, Iqsec1, Fam174a, Lbh, Neto2, Eloc, Rnf17, Zc3h12d, Gm7206,
Rnf113a2, Cyb561, Gm16464, Mpnd, Rabif, Ier3ip1, Snrnp35, Il22ra2, AW822252, Cav2, Tdrp, Cystm1, Adgrf5, Snhg16, Fmo5, Cyp51, Fam3c, Sgsh, Phaf1, Casp9, B630019K06Rik, Relb, Pou3f2, Epha4, Rrs1
